# CPC007 HA1E 24H-BRD-K11671649-10.0

Organism: Homo sapiens
Source: Enrichr library LINCS L1000 Chem Pert
Set type: genes differentially expressed after treatment with a drug or compound
Resource: https://clue.io/

Up-regulated or higher (31):
- ABCG1 (ATP binding cassette subfamily G member 1)
- AKR1C1 (aldo-keto reductase family 1 member C1)
- APOC4 (apolipoprotein C4)
- ASGR2 (asialoglycoprotein receptor 2)
- ATP2A3 (ATPase sarcoplasmic/endoplasmic reticulum Ca2+ transporting 3)
- ATXN1 (ataxin 1)
- CAST (calpastatin)
- CAV1 (caveolin 1)
- CAV2 (caveolin 2)
- CCDC22 (CCC complex scaffolding subunit CCDC22)
- CD68 (CD68 molecule)
- CDHR1 (cadherin related family member 1)
- CGREF1 (cell growth regulator with EF-hand domain 1)
- DOCK9 (dedicator of cytokinesis 9)
- ELAVL1 (ELAV like RNA binding protein 1)
- ERLIN1 (ER lipid raft associated 1)
- FTSJ1 (FtsJ RNA 2'-O-methyltransferase 1)
- HLF (HLF transcription factor, PAR bZIP family member)
- HLTF (helicase like transcription factor)
- HMG20B (high mobility group 20B)
- HNRNPL (heterogeneous nuclear ribonucleoprotein L)
- KLF3-AS1 (KLF3 antisense RNA 1)
- KPNA2 (karyopherin subunit alpha 2)
- NTRK2 (neurotrophic receptor tyrosine kinase 2)
- PCK2 (phosphoenolpyruvate carboxykinase 2, mitochondrial)
- PGRMC1 (progesterone receptor membrane component 1)
- PLCB3 (phospholipase C beta 3)
- PPP2R5D (protein phosphatase 2 regulatory subunit B'delta)
- RAB31 (RAB31, member RAS oncogene family)
- RREB1 (ras responsive element binding protein 1)
- TMT1A (thiol methyltransferase 1A)

Down-regulated or lower (30):
ZXDB, CDK16, ACO2, MVB12B, ANKRA2, DTNA, ZSCAN2, TDP2, RRP1B, SMAD3, HAVCR1, TBC1D1, ARFIP1, ZWILCH, ZSWIM1, ZXDC, ZWINT, HSPG2, KAT8, NPY, OGDH, DLGAP1, HBS1L, ZSCAN5A, GNAI3,
NUDT21, SLC35F2, ASS1, CALM1, CTAGE11P
